# transfection with siRNA targeting metastasis suppressor CASP8 GSE53668 mcf7:243

Organism: Homo sapiens
Source: Enrichr library MCF7 Perturbations from GEO
Set type: genes differentially expressed in MCF7 cells after a perturbation
Resource: http://www.ncbi.nlm.nih.gov/geo/

Up-regulated or higher (451):
ARPC3 NPTN CLIC3 ARCN1 ID2 THOC7 GSKIP CAPZA1 GOLPH3 NDUFA1 PFDN5 MIF ENOPH1 MORF4L1 CBX3 SLC27A6 HNRNPH2 BRK1 FDX1 LAPTM4B SSR2 SSR1 RPS25 AP2M1 GREB1
ROBO1 LGALS1 ABRACL PTMAP5 UBA2 MGP PSMG1 NHERF1 UBE4A EEF1A2 SNX3 HSPA8 PCNA ACTL6A PRR13 DKK1 TXNDC9 SH3BGRL CELSR2 TBCA LAMTOR5 CDC42SE1 SEC22B EIF3E TM2D3
MGST1 RPL11 H2BC7 VAMP8 SRP14 RPL19 MTPN PTRH2 TMED2 RRM2B H2BC6 ISOC1 ZNG1A ATP5PF PRSS23 NDUFA3 TDP2 COX5A COX7A2L HSPE1 TMEM64 SEC31A ARMCX3 SPAG7 PPP2CB
COX5B UGCG GTF2IP1 SPTSSA GNG5 GAS5 TMEM135 NDUFC1 ARMCX6 CERS2 RCN2 POM121C PRDX1 PARD6B CAV2 TIMCC EID1 RAP1B PIAS3 BCAS2 SLC35A1 SHLD2 TMEM258 CMC1 PRDX5
GABARAPL2 SMG1P5 PNRC1 SMS PSMA4 PLEKHB2 SRSF9 ZNG1F UBE2E3 ATP6V0D1 DBF4 PGAM1 KRT10 MAL2 CCNG1 RPS14P3 TMX1 SOD1 LONRF2 SNHG19 ATP5MC3 TOMM7 YWHAG GTF3C6 PNMA1
CSNK2B EEF2 MMADHC PLK2 SUCO PTPRK CUTA CD63 RPS13 DPY30 NELFCD IRF2BPL MAP1LC3B RPS9 GNB2 TMEM14A TOP2B TMEM123 SSR4 UBP1 MAGED1 CHMP2A AMZ2 H2AC19 CCND1
RPL36AL YWHAZ RTN4 TAF7 ATP5F1E IRS1 ZNF217 H2BC12 PHB2 PPP3CA SDCBP YME1L1 DDIT4 LASP1 CCNI USP32P2 POLR2K SCD RRAGA DSTN HIKESHI NOP53 NECAB1 CCNH YTHDF3
CDKN1B CMPK1 TPD52L1 OAZ1 WDR82 COMMD8 GCSHP5 ERH SRP19 SMIM15 SEC61G COX6A1 EIF3I TCEAL1 SUCLA2 ISCU CCNB1IP1 NCKAP1 SLC38A2 STAG2 NDUFV2 GTPBP4 SYT1 OST4 SNX6
RAP2C NARS1 UBL3 COL4A5 AP1S1 JUP PFDN4 PANK3 ATXN7L3B C1QBP DECR1 NDUFA5 CXXC5 DLD STRAP ETFA NEDD8 NR2F2 HDGFL3 TAX1BP3 MRPL53 SMAP1 RNFT1 RARS1 METRNL
FUNDC1 DBI ARPC1A PAIP2 CDKN1A SSB UQCRFS1 SNRPA1 UGDH RNASEK PLEKHF2 PAPSS2 AMIGO2 PUM1 ARPP19 APEX1 NOP10 BOD1 RBX1 CEBPB TMEM192 UQCRB CDC26 KPNA2 PPA1
MYO6 PHLDA2 MRPL36 RAMAC EPB41L4A-AS1 RAD21 CHCHD2 RNF11 CA2 PERP C1D CDIPT LAMTOR1 EPCAM DPM1 NPY1R POLR1D SYTL5 SF3B1 UGP2 PCBP1 CSDE1 DCPH1 FAM217B SNHG6
SRSF11 C12orf75 SELENOF SLC19A2 TM9SF2 KTN1 RPL26 NRIP1 OSTC OTUD6B TPD52 BTBD1 RPS27L BAG3 UQCR11 SLC25A6 NDUFB5 MDH2 JUND SKA2 MORF4 EIF3H NDUFA12 RDX PFN1
RHOC SUMO1 RBBP7 CIAO2A BEX3 EIF1AX TVP23B HADHB ZNHIT1 LAPTM4A ELOC SMIM26 INSIG1 CHCHD1 WSB2 SCP2 RAB10 TPBG NIPSNAP3A KDELR2 PABPC3 COX7B RPL22L1 EIF3M PSAP
CNIH1 SNHG8 XPOT SPCS1 AKR1C2 TSPYL1 TMA7 MICU2 ATP6AP1 H2AC6 CYC1 DYNLT3 PKIB HMGN3 NACA4P DYNLL1 SUMO2 ZFAS1 AK3 SERINC5 TCEAL4 IER3 ASS1 HIF1A RND3
PDCL3P4 RHOD FIS1 SEC23A GABARAP FAM8A1 SEMA3C ARPC1B CYP1B1 NAA50 ITM2B ANXA2 ARL4A AP3S1 RAB6C STC1 ATP5MC2 CREG1 CD24 NAP1L1 UBE2A CRNDE TMEM167A MRPL33 USP32
RPL29 SYPL1 SPPL2A SULF2 LOC728825 HSPA1A ACTR3 EIF1B KIAA1191 ARHGAP36 TERF2IP RPN1 CNBP BZW1 AKR1C3 RPL4 CAV1 RNF114 GPX4 AKR1C1 EMP2 DYNLT1 ME1 SERINC1 SLC25A43
H2BC12L LYRM1 VAMP7 PPP1CC MTCH1 RXRA RAP1A FBP1 TIGAR H2BC21 PSMC6 PTP4A1 SEC11A STK39 RPS8 PDHB ARPC2 ARL6IP5 S100A11 TATDN1 SUMO4 NRAS SKP1 SETP4 WWP1
QPRT PARK7 OSR2 ATP5MJ ARF4 APPBP2 GNG10 KLF10 SCOC BTG1 GYG1 GARS1 TMEM14C MT-CO3 SEC23B H2BC9 TCEAL3 CHMP2B COPS5 UBR7 HIGD1A EEIG2 PRMT6 MZT2A ARLN
UQCRC2

Down-regulated or lower (149):
RPLP1, AGR2, RPL21, DYNC2I2, MYL12A, FAU, PTMA, ZWINT, H3-3B, KRT8, MT-CO2, RPS19, CDC20, NPM1, MT-ND4, ALYREF, CLTC, TFF1, HEXB, RPS21, RPLP0, BOLA2, RPL32, SNRPG, H4C3,
GGCT, TXNIP, KRT19, ALDOA, RPS12, SRSF2, SLC39A6, RPL35, RPS18, PSMD6, HNRNPA1P10, RPL30, HNRNPAB, H3P6, CFL1, RPS24, RPL24, RPS16, TUBB3, SLIRP, HUWE1, TGFBI, RPS14, UBE2S, UBB,
NBPF9, RPS3A, PRR11, TPT1, DDX39A, S100A16, NFKBIA, HMGB1, ACTB, MYOF, CEP15, RPS4X, GNL3, RPL39, PTGES3, RPS17, EEF1A1, WAC-AS1, RPL9, SET, UBE2T, RCC2, PCLAF, MIR1244-3, TRMT5,
HMGN2, RPL13AP6, TUBA1B, SLC25A5, CCT6A, WDR54, RRM2, PRC1, RPS2, KIF20A, HMGN1, FEN1, CKS2, RPS6, MIR21, RPS20, RPL23A, TUBA1C, DAD1, LGALS3, GSTM3, PSMC1, RPL36A, SAPCD2, HSP90AA1,
CDK1, BLVRB, RPL8, RPS7, H2AZ1, GAPDH, RPS29, RPS15, RPL27A, RPF2, ANAPC11, TUBB, TUBB4B, KARS1, RUMY4, MT-ND2, H2AX, RPL12, HMMR, MT-ND3, UBC, EIF4A1, POLR3K, CDK4, ACTG1,
RPSA, HSPD1, TMSB4X, MT2A, S100P, RPS23, TMSB10, RPS27, RPP21, PABPC1, DCAF6, RPS15A, PSMB6, KRT18, EEF1A1P9, RPL37A, PSMD2, COX6C, CTBP2, RPL41, TXNDC5, MT-CO1, CDH1, PPIA

Study: GSE53668
